# Fanconi Hypoposphatemic Rickets Xpr1 GSE87450 1

Organism: Mus musculus
Source: Enrichr library RNAseq Automatic GEO Signatures Mouse
Set type: genes differentially expressed between conditions of a GEO RNA-seq study

Up-regulated or higher (250):
Aurkb, Ndn, Sult4a1, Aldh1a7, Cpt1c, Gprc5a, Pierce1, Vwa7, Hspb8, Ccdc92, Pax8, Casp14, Snca, Gdpd1, Ucp3, Gstm6, Wnt10a, Nkd1, Wnt4, Dio1, Gm8094, Hpgds, Tlr2, Camk1g, Stx11,
Plk2, Il23r, Gm8024, Gm8104, Lcn2, Rnf223, Bco1, Akr1c12, Klrg2, Tert, Dpysl2, Fblim1, Plaur, Scn1b, Ager, Spdl1, Rhou, Pld4, Samd5, Prss16, Sec14l2, Fbln1, Aldh1b1, Efna4, Ugt2b35,
Gm5886, Rcan1, Hoxb9, Gimd1, Serpina3n, Ihh, Gdf15, Chrnb1, Plcd4, Krt20, Tnfrsf12a, Gna15, Il18r1, Rasl11b, Serpina7, Loxl4, Areg, Cdkn2b, Fyb2, Cx3cr1, Ccdc178, Zfp365, Eda2r, Cntf, Zfp599,
Ccng1, Akr1c20, Dusp14, Vmn1r32, Cd74, Itgam, Zfp988, Aurka, Tnfrsf10b, Cntn4, Plekhs1, Hfe, Cavin1, Spag6l, Ms4a2, Slc66a3, Serpina10, Ttc39a, Fbxo2, C4bp, Adgrg3, Gpr39, Cdkn1a, Meis3, Ccne1,
Rem2, Galnt12, Smpdl3b, Prkag3, Htr3a, Slc7a6, Adgre1, Igfbp2, Spp1, Tpx2, Jazf1, Nlrp1a, C6, Ttc16, Ctsk, Lgi2, Fcrl1, Psrc1, Slc6a12, Aldh1a2, Lif, Anxa3, Melk, Fgf7, Klhdc8a,
Vopp1, Havcr1, Mmp7, Tnc, Cp, Ntf5, Cxcl2, Fam131c, Trip13, Bche, Cpxm1, Dok3, Raet1e, Nkd2, RP24-160I20.1, Ormdl3, Ripk3, S100a11, Ncaph, Aldh1a1, Bst1, Grem1, Scin, Gsta1, Masp1,
Ghrhr, Pcdhac2, S1pr2, Ephx1, Phgdh, Ngf, H4c18, Liat1, Inka2, Dlgap5, Akr1b8, Minar2, Lamb3, Tmem43, Col11a2, Avil, Csf1, Tacstd2, Ddias, Dapp1, Il5ra, Foxj1, Rasl10b, Vcam1, Pdlim7,
Defb26, Aoc1, Epb42, Slc31a2, Ier5, Ugt1a10, Phlda3, Col3a1, Rap2b, Nrip2, Gadd45b, Inhbb, Hspa1b, Lynx1, Sprr1a, Plet1, Ncam1, Ifi27l2b, Cyp4v3, Ccl11, Or4f62, Ntm, Lhpp, Lpcat2, Cygb,
Enkur, Wnt16, Golm1, Hspb1, Tnfsf13b, Clcf1, Tacr3, Tslp, Mab21l4, Ccdc24, Ankrd1, Acta1, Gtse1, Ucp2, Edn1, Gml2, Gm7233, Adamtsl5, Kcnu1, Tent5b, Cldn4, Cdsn, Pdzd4, Slc2a6, Ccr1,
Steap1, Acsl6, Creb5, Socs3, Gdpd2, Tinagl1, Lypd3, Mybpc2, Homer3, Muc1, Dynlrb2, Krt12, Spaca7, Slc25a24, Adam8, Serpinb9b, Arhgap22, Ckap2, Tor3a, Defb36, Tnfsf8, Ssbp4, Spns2, Litaf, Atf3

Down-regulated or lower (250):
Slitrk1, Rab11fip3, Acsm1, Cndp1, Tex56, Bco2, Vps8, Ankrd65, Dgat2, Trdn, Hao2, Timp3, Fam163a, Nxpe3, Akr1c14, Anxa13, Fmo2, Acat1, Poli, Ak4, Slc7a9, AI481877, Nepn, Gldc, Angptl7,
Acot12, Cryz, Cckar, Xpr1, Ces2h, Flacc1, Aqp11, Nt5dc2, Slc46a3, Snx31, Aass, Ca14, Selenbp2, Shpk, Adh1, Cyp2j9, Syn3, Bid, Slc22a12, Hrg, Dpys, Slc22a22, Ctbs, Enpp6, Nat8f6,
Fmo5, Nat8f3, Amt, Lin7a, Ces1g, Ca9, Azgp1, Ttr, Apom, Hpd, Fmo1, Ces1d, Slc19a3, Cyp51, Fggy, Ubiad1, Aldh6a1, Sectm1b, Rars2, Ankrd34b, Cyp2e1, Slc22a8, Cyp2d12, F13b, Gabrb3,
Slc6a20b, Aspdh, Gm128, Abhd3, Ces2g, AW822252, Mims1, Aoah, Slc7a7, Nat8f7, Gpr137b, Aadat, Slc39a5, Gjb2, Slc25a34, Nat8f5, Acsm5, Pigr, Henmt1, Gk, Nap1l5, Gm20449, Cyp2d9, Cldn18, Tmem150a,
Fcamr, Galnt11, Bbox1, Slc13a1, Cyp4a12a, Nat8f1, Fbxo7, Aspg, Acmsd, Acsm2, Agxt2, Nrxn2, Odc1, Acsm3, Apcs, Trim63, Ccl28, Kmo, Macrod2, Slc17a3, Pcca, Dbt, Fmo4, St6galnac2, 4930556J24Rik,
Paqr7, BC026585, Klf15, Ugt2b38, Gm11992, Slc37a4, Tnfsf10, Top1mt, Slc22a30, Cyp4b1, Bkgd, Cyp2d26, Gm6300, Grpel2, Suclg2, Slco1a6, Dgkg, Slc26a1, Sap30, Lpar3, Slc35f1, Dnase1, Cox6a2, Cntnap5a, Mogat2,
Ct55, Prok1, Prodh2, Pyroxd2, Slc22a28, Slco1a1, Cyp7b1, Slc34a3, Srd5a2, Slc30a2, Keg1, Slc25a10, Nwd2, 9030619P08Rik, Herc4, Cd36, Gm4952, Stab2, Bhmt, Tpk1, Pecr, 1600014C10Rik, Slc5a12, F5, Pbld2,
Sugct, Proc, Phyhd1, Lpl, Tmem106a, Fcgr2b, Slc13a4, Etnppl, Ugt1a7c, Them7, Pah, Notum, Tmem26, Thnsl2, Acy3, Slc51a, G6pc1, Cyp2c69, Igfals, Mylk3, 1110032F04Rik, Alb, Cyp2f2, Slc25a21, Ass1,
Erich6b, Upb1, Ces1e, Adgrg4, Inmt, Errfi1, Gsap, Pck1, Dleu7, Gm7652, Adhfe1, Tnfaip8, Cyp2c68, Igfbp4, Pdp2, Hapln1, Lipo2, Ces1f, Serpinf2, Slc16a14, St8sia1, Gatm, Rdh16, Col19a1, Srr,
Cyp2j13, Dmgdh, Fhl1, Tmem169, Ldhd, Ffar3, Slc18a1, C1rl, Hnf4g, Clip4, Adra2b, Aldh7a1, Nox4, Fam151a, Pde6a, Pank1, Amacr, Clec2h, Pik3c2g, Pctp, Sucnr1, Hspd1, Afmid, Prodh, Bhmt2

Study: GSE87450
